# Berbamine

Organism: Homo sapiens
Source: Enrichr library LINCS L1000 Chem Pert Consensus Sigs
Set type: genes differentially expressed after treatment with a drug or compound
Resource: https://maayanlab.cloud/sigcom-lincs/#/Download

Up-regulated or higher (245):
AACS, ABCC4, ABLIM1, ACAT2, ACLY, ACOT13, ACOX2, ACSL3, ACYP2, ADGRG2, ADM, ALB, ALDOC, AMDHD2, ANKRD10, ARHGEF3, ASS1, ASXL2, ATP1A1, ATP5MC2, AVL9, BTG1, CACNA2D2, CALD1, CAPN3,
CARHSP1, CAT, CD200, CD52, CD55, CDC25B, CDC42EP3, CDH5, CDKN1A, CEMIP, CEP57, CFB, CHAC1, CHI3L1, CHST1, CKS2, CLIC4, CLU, CNOT4, CPA3, CREB3L2, CST3, CTSA, CUTA, CXADR,
CYP17A1, CYP1B1, CYP51A1, DBI, DCLK1, DDIT3, DDIT4, DESI2, DHCR24, DHCR7, DOCK9, DPP4, DPYSL2, DUSP4, DUSP5, EBP, ELMO1, ELOVL5, ELOVL6, EMX2, ENO2, EPAS1, ERG28, ERP29, F5,
FADS1, FADS2, FAM117A, FASN, FDFT1, FDPS, FGB, FGF13, FGFBP1, FGG, FOXO3, FST, GCH1, GLRX, GNPDA1, GPX4, GRB10, GRB7, GREM1, GSTA1, GULP1, GYPC, HDAC9, HERPUD1, HLA-DOB,
HMGCR, HMGCS1, HMOX1, HP, HSD17B7, HSPA6, IDH1, IDI1, IER2, IFITM1, IGFBP2, INHBA, INSIG1, ITPKB, KCNJ2, KCNS3, KDM3A, KHDRBS3, KIAA0040, KLF2, KLHL24, KLK5, L1TD1, LAMP3, LBH,
LDLR, LDOC1, LIPA, LIPG, LPIN1, LSS, LUC7L3, MANSC1, MAP4K4, MAP7, ME1, MGST3, MID1IP1, MMD, MSMO1, MVD, MYH11, MYO1D, NARF, NCALD, NEU1, NOX4, NPC1, NPC2, NRCAM,
NSDHL, NUPR1, OAS1, OAS2, OSBPL10, PANK3, PAPSS2, PAX5, PCK1, PCK2, PEG10, PGD, PIR, PLA1A, PLCB1, PLCXD1, PLXND1, PNPLA3, PRRG1, PTGIS, PTPN13, PTPRG, PYCARD, QPCT, RAB11FIP2,
RAB29, RAPGEF5, RBP4, RBPMS, RDH11, RHOQ, RPS6KA2, RRAGD, RSRP1, SC5D, SCD, SERPINE2, SFRP1, SFRP4, SGK1, SLC12A2, SLC16A6, SLC20A1, SLC25A1, SLC25A13, SLC27A2, SLC2A3, SLC2A6, SLC33A1, SLC38A2,
SLC67A1, SLC7A7, SPP1, SPRED2, SPRY4, SQLE, SQSTM1, SREBF2, ST6GALNAC5, STAP1, STK10, STX3, SWAP70, TESC, TGFBR2, THBS2, TIAM1, TM4SF1, TM7SF2, TMEM41B, TMEM97, TMSB15A, TMT1A, TMX4, TNFRSF11B,
TPP1, TRIB2, TRIB3, TRIM2, TSC22D1, TSC22D3, TUBA1A, TXNL1, UBR4, UPP1, VAT1, VEGFA, VGLL4, VPS28, WDR7, WIPI1, YPEL5, ZFAND5, ZNF165, ZNF586

Down-regulated or lower (247):
ANP32A, PPP1R14B, IDH3A, TUBB6, YWHAE, CXCL3, CSGALNACT1, KLK3, KRT18, CORO1A, EFHD2, UBE2E3, TASOR2, HSP90AA1, PRR7, MATN2, CCN1, CLPX, ALDH1A2, DDX18, RETREG1, CHEK2, RRP15, SPARCL1, CARM1,
ALG8, MYCBP, BRD4, SPATS2L, CXCL5, IFNAR2, CLNS1A, POSTN, BMP2, GLS, TMEM45A, HNMT, JCHAIN, CD8A, COL6A1, IRF8, SLC16A1, ID1, CCL4, PAK1, HNRNPH3, PCDH9, KRT17, ANXA3, TSPAN8,
NUCKS1, PARP2, KIAA0753, SH3BGR, SDC2, HACD3, FBLN5, FBP1, CDKN1B, DMD, ECI2, SELENOW, SELENOP, ANKRD36, DLD, COL4A6, ACTC1, LST1, VRK1, RRM1, SLPI, TGFBI, MTR, ABCA1, SRGN,
PPID, LIMA1, CDC20, PLAC8, LAPTM5, CTNNAL1, MT1F, CDH1, NOP16, PUS7, RAD23A, LYZ, IGF1, RNASET2, FSTL1, RGS10, TUBB2A, GZMB, VCAM1, G0S2, AIF1, PPME1, LOXL2, NAE1, TMEM176A,
MXRA5, ID3, SOWAHC, PPT1, MAOA, ELP1, MARCKS, BAG2, DNASE1L3, BZW1, SPDL1, CXCL10, LGALS3, PFKFB3, CCN2, YBX3, EFEMP2, CA2, CXCL8, RAD51C, PAICS, CXCL9, TRIP13, GNL3, RHOBTB3,
MYBPC1, FRZB, BOP1, SPAG16, SMCHD1, PALLD, RPIA, CCDC86, C1QB, GRB14, ABCE1, CSRP2, UAP1, ALOX5AP, C1QA, ETF1, MRTO4, SAMSN1, A2M, AOC1, NGRN, LAMB3, PFKP, PRKACB, PDLIM7,
DIXDC1, TNIP1, SLC2A1, PFAS, FERMT2, TM9SF3, FEN1, AKR7A2, HAT1, COTL1, GZMA, SORBS3, FEZ1, RELB, ZWILCH, KRT7, GPM6A, CDC123, GBP1, PPIG, TACSTD2, DEPDC1, AXL, CSTA, HLTF,
OXTR, CCL5, BIRC3, MT1E, ADGRG6, ADCY7, ITGA8, SORD, RCAN1, CPVL, IL2RB, THAP12, SLC39A6, IKZF1, SRP72, HCLS1, PWP1, MCM10, CXCL13, ZNHIT6, MBP, GLIPR1, PPBP, COL3A1, S100P,
ANGPTL2, LSP1, SMTN, PDE4A, NINJ1, OLFM4, ATAD2, NAA15, ARHGDIB, SLC2A4RG, TGFB2, IFRD2, ANXA10, BAD, CLTB, HOXB2, PCLAF, RPP40, TDG, PLBD1, COPS4, PPIF, CCT2, JMJD6, PDSS1,
CHPT1, MT1X, ITGAE, MET, MIS18A, ANXA1, RGS2, IGHMBP2, SLC2A10, FYB1, MMP7, CD53, EIF5A, ZIC1, COL4A5, SLC39A8, GPR183, TMEM176B, TYROBP, FXYD1, GTPBP4, INAVA
